Organism: Homo sapiens
Source: Enrichr library LINCS L1000 Chem Pert
Set type: genes differentially expressed after treatment with a drug or compound
Resource: https://clue.io/

Up-regulated or higher (33):
SLC29A1, RPA1, NPEPL1, RFX1, ATP2A3, SIKE1, NTRK2, SPINK2, SLC30A10, PLXDC1, ATAD2, FN1, AGK, CD80, ATP2C1, PLSCR2, PKLR, SLC38A6, ITGB5, C6orf62, ATP9A, CLCNKB, EDA2R, RAD50, WDR7,
RREB1, ASB8, RGS5, REEP4, SOX11, PLXNA1, RNASEH2A, ADRA2B

Down-regulated or lower (47):
- ABHD6 (abhydrolase domain containing 6, acylglycerol lipase)
- ALDH7A1 (aldehyde dehydrogenase 7 family member A1)
- ALG12 (ALG12 alpha-1,6-mannosyltransferase)
- AP3S2 (adaptor related protein complex 3 subunit sigma 2)
- AQP1 (aquaporin 1 (Colton blood group))
- ATXN2L (ataxin 2 like)
- AURKA (aurora kinase A)
- BICD2 (BICD cargo adaptor 2)
- BORCS6 (BLOC-1 related complex subunit 6)
- C3 (complement C3)
- CAT (catalase)
- CCDC81 (coiled-coil domain containing 81)
- CCDC92 (coiled-coil domain containing 92)
- CENPM (centromere protein M)
- CHN2 (chimerin 2)
- CLDN7 (claudin 7)
- CLN8 (CLN8 transmembrane ER and ERGIC protein)
- COLGALT2 (collagen beta(1-O)galactosyltransferase 2)
- COPZ1 (coat protein complex I subunit zeta 1)
- CPNE6 (copine 6)
- CYLD (CYLD lysine 63 deubiquitinase)
- DLGAP1 (DLG associated protein 1)
- EPS8 (EGFR pathway substrate 8, signaling adaptor)
- FKBP1A (FKBP prolyl isomerase 1A)
- GNA11 (G protein subunit alpha 11)
- GRN (granulin precursor)
- HESX1 (HESX homeobox 1)
- IKBKB (inhibitor of nuclear factor kappa B kinase subunit beta)
- IKBKE (inhibitor of nuclear factor kappa B kinase subunit epsilon)
- ITGB3 (integrin subunit beta 3)
- KAZN (kazrin, periplakin interacting protein)
- KLHDC8A (kelch domain containing 8A)
- KXD1 (KxDL motif containing 1)
- MVB12B (multivesicular body subunit 12B)
- NPBWR2 (neuropeptides B and W receptor 2)
- NR2F6 (nuclear receptor subfamily 2 group F member 6)
- PGM5 (phosphoglucomutase 5)
- PMP22 (peripheral myelin protein 22)
- PMPCA (peptidase, mitochondrial processing subunit alpha)
- PNLIPRP2 (pancreatic lipase related protein 2 (gene/pseudogene))
- RFC2 (replication factor C subunit 2)
- SCP2 (sterol carrier protein 2)
- SLC19A4P (solute carrier family 19 member 4, pseudogene)
- SNHG20 (small nucleolar RNA host gene 20)
- ST3GAL6 (ST3 beta-galactoside alpha-2,3-sialyltransferase 6)
- TBX10 (T-box transcription factor 10)
- ZDHHC6 (zDHHC palmitoyltransferase 6)

Gene list: CPC011 PC3 24H-ranolazine-10.0
